Set: RPLP2
Species: Homo sapiens
Database: Harmonizome dataset CM4AI KOLF21J CRISPRi Gene Perturbation Atlas
Description: ribosomal protein, large, P2. Ribosomes, the organelles that catalyze protein synthesis, consist of a small 40S subunit and a large 60S subunit. Together these subunits are composed of 4 RNA species and approximately 80 structurally distinct proteins. This gene encodes a ribosomal phosphoprotein that is a component of the 60S subunit. The protein, which is a functional equivalent of the E. coli L7/L12 ribosomal protein, belongs to the L12P family of ribosomal proteins. It plays an important role in the elongation step of protein synthesis. Unlike most ribosomal proteins, which are basic, the encoded protein is acidic. Its C-terminal end is nearly identical to the C-terminal ends of the ribosomal phosphoproteins P0 and P1. The P2 protein can interact with P0 and P1 to form a pentameric complex consisting of P1 and P2 dimers, and a P0 monomer. The protein is located in the cytoplasm. As is typical for genes encoding ribosomal proteins, there are multiple processed pseudogenes of this gene dispersed through the genome. [provided by RefSeq, Jul 2008] (NCBI Entrez Gene Database, 6181)
Set type: gene perturbation
Association: gene-gene perturbation associations by differential expression of gene A following perturbation of gene B
Measurement: gene expression by RNA-seq

Increased expression (323):
PCDHGB7 TSGA10IP ANO7 GPC1 PTPRQ FKBP2 CXCL17 ADPRHL1 VSTM2L SCARA5 ZNF222 HRAS GPRC5C PDGFC IQCE H4C1 DCUN1D3 JOSD2 MEI4 ZC3H11A EBF2 TBC1D24 APOLD1 KCNH6 HDC
EVI5L KCNH1 PWWP2B ZNF45 CACNA1F VDR PAX5 PDZD9 IL17RE ZBTB49 FGF22 CDH6 WDR87 YIF1B SIK1 CYTIP BTC TRIM17 PNMA6A GPR162 SSTR1 SYDE1 GRHL1 EML5 GABRA2
PHYHIPL ATP8B4 ZNF696 NCCRP1 HYPK MMP26 MDH1B MPZ PTGS1 ATP1A3 ATP2A1 ETV7 AIPL1 SPTB FOXL2NB CR1 SERPINF2 PHKG2 NUGGC FCRL5 DNAJC1 FBXO4 ZNF230 LYNX1 TNFAIP3
H2BC10 SLC5A11 ABCG4 SLC2A14 B3GALT4 FSCN3 RNF39 ABCC6 CHD9NB GOLGA6L7 AANAT CADM3 GTF2IRD2 BATF3 LMNTD2 ZNF606 XKR5 THBS3 SPATA2L HS2ST1 ZBTB22 CDKL4 IL16 ACP3 ANGPTL8
TEDC1 LOC124902436 NPIPB12 H3C13 SHISAL2A SPDYE21 CCDC200 H2BC13 H2BC14 ATP5MGL CARMIL3 CFAP77 EOLA1 FAAP100 FCSK HID1 MTMR11 PTPRE MTNR1A GABRB2 RAB44 COX7A1 NCAN ZNF597 DPF3
FAM3B GAS1 KLHL32 KLHL34 COL19A1 TMEM144 STAR COX6B2 IRF7 RGS22 CASP10 ZNF512B GMPR SCN7A ZAN LCTL HBQ1 ACP5 HCN3 CXCL16 CALCR ZSWIM3 TAF6L COL4A3 DSCAM
WDR13 CALCOCO1 KCNA6 EDN1 DNAH12 FAT2 ADGRA2 ESYT3 PLCD4 OCA2 TIGD2 F11 CNTNAP1 RHPN1 EIF4EBP3 MOK ECM1 IER5L ANKRD13B WDR72 HSF4 KCTD19 HS3ST2 ZHX1 RAB27B
NACA2 EBF3 EBF4 MEGF10-DT NT5C1A OTUB2 MROH8 SMIM18 OCIAD1 AQP11 PCDH17 FNDC9 ABCB1 CCDC73 PCDHA11 TEX12 MDGA1 ANKMY1 OSCAR C19orf44 AGAP9 TMEM169 AKNAD1 HK3 PRPH2
NPHS1 CKAP4 PAGE4 CLEC4G HSD17B8 TRIM58 DRD3 PCDHGA7 LRRC19 REEP4 SP140L OGFOD2 CDHR4 MAF1 CCR10 VPREB3 OTX1 NLRP2 ANPEP TCF19 ANGPTL6 MGP GRM2 SNAI1 FBXO15
ZNF32 GSDMA RBM33 FHOD1 EVI2A CLCF1 PATL2 DNAH2 CAMK1G FGF8 WAS ENO3 UAP1L1 MEIS1 SPATA17 CLPSL1 RERGL CHRM4 PUS3 SLC30A10 GLDN SLC36A2 SCN3B POU3F4 CARD9
SLC24A5 CLUL1 TRPM2 ASAH2B TTC36 SPATA18 ZNF311 FOXO4 FOXO6 ACKR3 AKAP8L GPNMB SULT1C2 SLC35F6 SURF4 RGS7BP ANKRD24 LOC124904542 ZNF773 SPRED3 HIPK2 ANAPC5 ARFGAP2 ZYX CMIP
CCDC32 MAGI1 PTPRA TMEM94 RGS19 B3GNT5 CCDC149 PBX3 KRTCAP2 TSEN2 EPHA7 TENT2 TNKS2 ACBD6 KDM2B DHX35 PSME4 PLSCR4 EPHB1 KIAA0753 NPTN C19orf81 VIRMA CPE CCDC127
PPP1R3E C16orf89 RASGRF1 MMP23B SLC35C1 FBXL13 SYT10 GMIP KCTD16 ZBTB9 SUSD5 HDAC10 AGO4 ITGA4 RHBDL2 RAB3A RXRB MCMBP MYL9 PUSL1 MARCHF5 COG2 ENDOG

Decreased expression (223):
CENPS SHCBP1 SLFNL1 CCHCR1 EIF2AK3 PDE3A ABCA7 RAB3D TUBG2 KCTD10 SDC3 GOLGA8B GPR143 GATD1 NLGN4X BCL7A TM6SF2 ATF5 NAGS SLC39A8 KDM6B F8A1 HENMT1 RBM7 LMBR1
ZBTB32 IL6ST CLPTM1L ZNF319 PPP1R12B JDP2 SLC25A27 CTDSP1 RHOB NLRX1 CAPN6 ZNF764 ZNF268 GJB7 ETV3 ZNF829 HMSD THAP8 C1QTNF4 HEBP1 BEST4 SPICP3 FASTKD5 TMEM196 NBPF15
IGSF22 GBGT1 PHF19 FKBP7 ITPRID2 SELENOP MIF ZNF571 OR2A12 CELF2 SEZ6 ADCK1 ADAMTS1 ADAMTS9 TGFBR3 ABCC8 MBNL2 ATG2A PIP5KL1 KBTBD11 IFIT1 SNX27 TLCD5 C3orf62 TMEM255B
GNMT MROH9 IGFBP5 CPN1 CCDC3 SOD3 ANP32E KRT7 LRRN2 NBAS AMMECR1L DNAH17 SNX33 ALG8 CBX7 MOB2 CCKBR ACSBG1 MAOB MTHFSD C2orf15 ANKRD35 TESK1 SLC38A5 BTG2
SLC5A5 ZNF625 CHST2 CUL4B NLGN1 ZNF148 NRARP TMEM245 ARPC3 PTGFRN NXT1 EIF4E2 ANKRD54 EME1 HPDL RAB33B LRTM1 SOCS3 PAPPA NUP62CL RASSF7 DERL3 ARL6 PDE4C VPS4B
KIF18B SNRPN SLC9A7 BBS9 SLC9C1 PDRG1 ZNF418 GZF1 SCGB3A2 RNF20 ACTR10 S100A4 ATP5MC1 UNC119B HDAC4 C14orf93 IFITM3 OCEL1 PACSIN3 PXK DYNC2I2 SLC7A6OS VPS41 DNAJC2 CSMD2
SEMA4C SRR DCK TSPYL1 APOO GLB1 DNTTIP1 GPATCH8 MACO1 SPATA7 MRPS24 PPP3CB COX6B1 ANO10 PDLIM1 NDUFB6 APIP NDUFA2 JTB CTR9 CHLSN S100A16 CAV1 ZSCAN5A FOXH1
WDR37 PSMA5 ANKUB1 BIN3 RBFOX1 ACER2 PF4 COMMD9 EML6 DRC4 HOOK2 TMEM258 POLQ CCDC33 CTNS TENT5A ALG12 ZBED8 H2AC7 SNORC THRB FAM174A MVK CD59 MRI1
PIK3AP1 CLGN POLM HES6 TRIM61 SLC35A2 CNNM2 CCDC148 RAP2C VDAC2 FHIT ABRACL PTN SCOC TMTC2 HACD2 MPP7 NME6 GLTP SNX5 CFAP20 USP36 DICER1
